# terbutaline-6240

Organism: Homo sapiens
Source: Harmonizome dataset CMAP Signatures of Differentially Expressed Genes for Small Molecules
Set type: small molecule perturbation
Association: gene-small molecule associations by differential expression of gene following small molecule perturbation
Measurement: gene expression by microarray

Increased expression (98):
ABHD17B, ADAMTS8, AFF4, AKR1C1, AOX1, APLP1, APOC1, ARAP1, ARFGEF2, ARID1A, AZGP1, CD44, CDADC1, CDKN2A, CDON, CHRNA10, CLCN3, COL1A1, COX6A2, CYP2D6, DESI2, DYNC2LI1, EFEMP2, EML3, F3,
FANCE, FILIP1L, FKBP8, FLOT1, FMOD, FOXN2, FOXN3, FRMD4B, FSCN1, FZR1, GABRA2, GADD45G, GRK4, H2AC14, HDLBP, HECW1, HIRA, HIVEP3, ICAM1, IGHA1, IL2, IRF2BP1, JRK, KCNK10, KIR2DL5A,
KLF5, LAIR1, LLGL1, LY9, LYL1, MAFB, MTAP, NEBL, NID1, OLFM4, PCDH12, PCDHB3, PCDHGA11, PIPOX, PLA2G15, PLA2G5, PRUNE2, R3HCC1L, RAB3A, RBP4, RIMS3, RIN3, RNF122, RNF19B, RPAIN,
RPGR, RPS3A, RTEL1, SBNO2, SCARB1, SEMA4A, SLC3A1, SPAG8, SPTBN1, SPTLC3, STK38L, SUGP1, TASL, TDRKH, TRAPPC14, TRIM62, TRMT9B, UBA7, VIPR2, ZBTB43, ZFYVE9, ZNF442, ZSCAN12

Decreased expression (99):
ARHGAP45 ARHGEF5 ARMC7 ATP13A2 B3GNT2 C10orf88 C1orf35 CAPG CARD8 CASP3 CDK3 CEP85 CGREF1 CLDND1 CLEC16A CLPB CTNNBL1 CUEDC1 DDX43 DHX57 DKFZP586I1420 DOCK1 DOLK DYRK4 ECHDC3
ENTREP3 EPPK1 FAAP100 FERRY3 FKBPL FPGS GAB2 GHR GMEB1 GNPDA1 GTF2E1 GUF1 HIRIP3 HOXA5 HTRA1 IFNGR2 INPP5F IPPK JUNB KATNIP KCNMB3 KCTD20 KIF16B KLHL2 KLHL21
KRT13 LRRC20 LRRC42 MBTPS2 MIS18BP1 MORC3 MPHOSPH8 NECAB3 NINL NIPSNAP2 NR1H3 PAQR6 PCSK7 PEX26 PHACTR4 PIGL PLCG2 PLCXD1 PMP22 POLD1 POLI POLR2J2 POT1 RABL6 RASSF1
REEP4 REV3L RINT1 ROBO1 SCAP SECISBP2 SEMA4D SENP2 SLC25A40 SLC46A3 SNIP1 SPATA7 STARD13 TGFBI TRIM25 TRMT1L VAV1 WWC2 ZFTA ZMAT5 ZNF106 ZNF268 ZNF276 ZNF408
